Gene set: BRD-K80923834
Species: Homo sapiens
Database: Harmonizome dataset LINCS L1000 CMAP Chemical Perturbation Consensus Signatures
Set type: small molecule perturbation
Association: gene-small molecule associations by differential expression of gene following small molecule perturbation
Measurement: gene expression by L1000 assay

Increased expression (170):
FANCL, GSTZ1, SUGP2, CMAHP, CCND1, BAHCC1, LRRC8D, ACYP1, RGS5, HES1, ADAMTSL3, TOP2A, AKT3, SYPL1, ZNF146, ZFR, TCEA1, COL4A1, CDH6, TLN2, TCF20, MTA1, SORL1, ADGRL2, RBFOX2,
TM7SF3, ZNF692, CREB3L1, DOK5, MYH9, NR1D2, CACNA1D, SMC3, ZNF85, GPSM2, CST1, LMNB1, AGRN, ECSIT, GNPAT, FZD4, PIBF1, TFDP1, ATP11B, USP25, INTS13, PPP2R5E, SUCLG2, JCAD, CST2,
SHFL, TNRC6B, PARD3, HMHB1, SATB1, SYNJ2, JRKL, ZZZ3, SLC23A2, NEUROD6, RPP38, HMGB1, DIPK1A, NOTCH1, PUM2, EHBP1, LILRB1, WASF3, TBC1D8B, FNBP1, RHBDF2, CSDC2, MED13, TOGARAM1, KAT6B,
SNX27, SH3PXD2A, SINHCAF, ARMC6, ATP11A, MELK, GSTA4, SULF1, LAMC1, LAT2, RABGAP1, FABP2, TASOR, IFT88, CNTRL, TOR1A, SPIN1, CDKN1B, H2AZ2, STAT1, NF1, RPH3A, MRPL4, CYP21A2, RBM41,
UPF3A, PMPCA, TUBGCP3, SNTB1, PRKCI, CRH, XAF1, ESF1, YEATS2, LILRA3, SMARCE1, FKTN, EIF3M, MEIS1, ZNF22, SKIC3, TBC1D29P, ZBTB38, DMAC2, KCNN2, HNRNPR, FHOD3, MCM4, PRMT2IP, CYP11B1,
SH3BP4, ATP10A, OLFML2A, NLRP3, ADAM10, PURA, GSPT2, PHF3, HMGXB4, MACF1, MACROH2A1, KRT6A, AKAP9, DYNC2I1, PPP2R2B, EXTL2, PTPN12, SLC17A9, ROCK1, ST6GAL1, AMACR, CDK18, ENTREP2, MTHFD1, SPARC,
AKAP11, STARD13, ZNF277, STMN2, IPO5, FRY, GMPR2, CPSF7, NARS2, WNT2B, CCDC198, DOCK4, ATP13A3, TLK2, PBX3, DTX2, C2orf68, INTS3, PLSCR4, CHST1

Decreased expression (198):
SERTAD3, LAGE3, WIF1, MSX1, CIDEA, CITED1, F3, PRDM13, GAD1, UBFD1, PRAME, CFD, STX18, RIPK1, STK32B, PPIH, SLC25A20, GLB1, ICA1, MDK, RNF125, ACKR1, PCOLCE2, DPT, BUD23,
ABHD5, GPM6B, KAZALD1, ATP6V1F, EPHX1, ATP6V0D1, RASL11B, RFWD3, CIDEC, CYB5R1, TMEM208, VEGFD, CD36, TSPAN13, ATP6AP1, HADHA, CFH, VKORC1, DERL2, MT1F, HS3ST1, PNP, CLEC3B, MCUR1, RAB5IF,
CA8, DHX8, HCCS, ERVMER34-1, FBLN5, CSN1S1, SERPINA3, ZNF391, USP46, COASY, PPP4R4, ITM2A, ASIP, MICB, ELP5, PYGO1, USP36, ROBO1, ERO1B, DLX5, SLC35F5, RNASE1, REPS2, SKIL, HOMER1,
HLA-DMA, FN3KRP, CA3, LCMT1, ABCA5, DCTN5, GLRX2, PIGT, APOD, GPRC5B, PARD6B, ADIPOR1, NDUFB11, SEMA3E, OAZ3, GABRP, CHRDL1, MAP3K3, MAP2K6, ECI2, GAGE1, ZKSCAN8, POU4F1, RETREG3, SRD5A3,
AOC2, TPSAB1, IL1R1, ZNHIT1, ADGRG2, ECHS1, BCAP31, PYHIN1, PHYH, CTC1, MB, ATP6V0B, ATPAF2, FCMR, TRAPPC2L, BLVRB, FCGRT, KLHDC4, G6PD, LGMN, ATXN7L1, LAMA1, OGN, PRPS1L1, MT1M,
SFT2D2, IL16, COL2A1, ADAMTS9, ADAT1, SDF2L1, TSPAN1, CTNS, ICAM5, ADRA2A, SPAG11B, SLC35B1, GNG11, CRELD2, SH3BGR, TIMP2, BLVRA, DNALI1, MCOLN3, NOSIP, CHEK2, GOSR2, MIS12, EDDM3A, EOLA1,
SNF8, SNX6, IFT122, DEFB126, WDR25, FGFR1, AAGAB, SLN, HPS4, PDK3, SCNN1B, DCP1A, NENF, PRKAB1, CEMIP2, PPM1H, STYK1, CRABP2, DCLRE1A, ELSPBP1, CIRBP, CRY1, PAFAH2, TPD52L2, FZD10,
CLN8, EOLA2, GNPDA1, CRTAM, DCXR, CYTL1, GUF1, APOH, RCAN1, GSTM3, DCUN1D4, MEOX1, MC3R, ANKRD40, ARF5, TYRP1, PRR13, TMX2, MAGT1, ADIPOQ, ASB8, ZNF222, TPK1
